NPIPB11
Homo sapiens, Harmonizome dataset CM4AI KOLF21J CRISPRi Gene Perturbation Atlas

nuclear pore complex interacting protein family member B11 (NCBI Entrez Gene Database, 728888)

Set type: gene perturbation
Association: gene-gene perturbation associations by differential expression of gene A following perturbation of gene B
Measurement: gene expression by RNA-seq

Increased expression (266):
KLHL35, SLC35G5, TBX15, ADTRP, CCDC68, CCDC62, GJB5, LMO7, LMO1, FOXR1, PDE7B, CACNA1F, PCDHB9, PGAM4, BTK, GJA4, GJA3, NOTO, EQTN, SLC6A7, CHRND, ZNF491, GPR55, KNG1, SPINK4,
NANOS2, NPSR1, MSC, B3GNT9, GRIN2C, PGBD4, RSPH1, CHRNB3, RNF39, LVRN, CFAP54, GAD2, TMEM132C, LHX1, CRYGN, SHE, OC90, ASB18, ADAD2, ARSF, TRIM72, C12orf71, GUCY2F, OR1L8, FAM229B,
CRIP2, F2, NEUROG2, SMCO1, CPED1, SPMAP2L, RAB6D, PHF24, DEFB108B, GBP6, ZNF728, OR10H5, PNLIPRP2, MYH6, SPI1, AMY1A, FMO3, SMIM38, NOTCH2NLA, LORICRIN, EPCIP, PNMA6F, SYT15B, NOTCH2NLB, CIMAP1D,
RHEX, SERTM2, IQCN, CFAP206, DNAAF8, DNAI7, PDC, TBC1D3L, AMY2B, TBX6, TLR1, OR2AT4, TMEM233, PTP4A1, OR8D4, CCR6, IRF8, IRF4, PTPRC, CREB3L3, GSC, C7orf57, SLC2A9, RSPH4A, WDR64,
LY6H, SPATC1, CLEC6A, ZG16B, LRRN4CL, LTF, MOV10L1, DDTL, IL12RB1, FXYD3, ZMYND12, EDN3, NLRC3, CDC20B, TNR, SEL1L2, HHLA2, KRT222, FBP1, LHX2, TTLL10, FLRT3, GP1BB, NKX6-2, FCN3,
SERPIND1, GABRD, SH2D1B, LGALS14, ALDH3A1, PMP2, STAB1, IBSP, C16orf78, CTSF, RBM20, ZC3H12D, CDK20, KISS1, SIAH3, ITGB3, LRRK2, EGR2, ITGA11, BCO1, LYL1, CCDC183, OTOP2, CLEC4C, DMRT2,
UFSP1, SCNN1B, CYS1, RANBP3L, BAHCC1, IFNL4, MSR1, GFY, HLA-DQB1, TMEM86B, MEIOB, TICAM1, PHOX2A, TSKS, ANGPTL3, SLC17A7, TEX35, ASCL2, MROH2A, NELL1, MB, CCDC177, CCDC175, OR14A2, SIDT1,
MYOZ2, RNF222, DRC1, PSORS1C1, NUTM2D, IRX1, SHOX, FXYD2, NTSR2, IFIH1, PRSS55, ANKRD33, IL26, MRGPRX3, PAQR6, ICAM5, SFN, ZNF534, ART3, ABHD11, PRRT3, TEKT3, DNAJA1, VPS26A, THAP4,
CCDC200, SAT2, PLPP2, RPL39L, CHN1, TUBA1B, ETV5, OPLAH, ATP10B, MAPRE1, LMO2, MLXIP, SLC4A9, ALK, ACTRT3, TMEM87A, SMG5, BMP2, UBR5, EEF1AKMT1, TSPAN7, AKR1B1, MEMO1, UTRN, SIRAL2,
NKTR, HSD11B2, SPOCK1, EIF2S3, BRI3BP, OSER1, IFT27, SIRT6, CBX1, ZNF594, CSNK1G1, CEP43, PIK3R1, DOLPP1, EIF2AK3, PBX4, CDCA5, GHDC, GLIPR1L1, IQCC, TAOK1, HS3ST1, HJV, C19orf18, FIBP,
POFUT2, AHCTF1, TMEM186, PPP2R1B, TXNDC16, C1orf54, SFT2D2, ANKRD44, ZNF630, PPP1R17, LIPI, ARHGEF10, TNFSF13B, JARID2, SLC25A36, GAS2L3

Decreased expression (159):
DNAI3, SYNPO2L, EHD2, LAG3, CDC42BPB, TMOD2, CEBPD, PTPN4, CCDC184, CD40, ZNF502, AJAP1, USF3, FABP5, KLK1, ADM, SLC26A3, TBX20, ANKRD37, FSTL5, SULT2B1, RP1L1, TNS2, FBXO4, SYCE3,
KCNMB1, CHRNB4, SPOCD1, BMP8B, TIE1, VSTM2B, C2CD2L, FLNC, TMEM215, RASSF6, TMEM74B, SMTNL2, LRRC43, ENKUR, CRHR1, SMIM41, TBKBP1, BMPER, SLC2A7, CAPN3, NTMT2, H3C1, ABO, SATL1, IDO2,
PCDH20, TRIM69, MARCHF9, PYY, IGFBP5, RBM43, NRP1, CPN1, CARHSP1, FAM81A, GUCA1B, DPYSL4, ZFPL1, SOX8, ZNF263, USH2A, CDC42EP1, ANAPC5, PEX11A, ANGPTL2, MFAP1, KDM6A, RAB39B, MDH1, FANCD2OS,
MIDEAS, SWSAP1, SLC22A5, MSS51, HGS, UBE2H, OTUD7B, GLI4, SSC4D, ODAD2, TENM1, SLC50A1, IVNS1ABP, ERF, TASOR2, RFESD, KLF6, BLTP3A, U2AF1L4, DCHS1, DEPTOR, PCNX4, SUPV3L1, C1orf52, DHODH,
VPS37A, KRT7, CDK15, DHX9, SLC6A11, HSDL2, TMPRSS11E, GRM3, NUTM2E, ERMARD, PRR5, PLAAT5, LYAR, TICRR, MBD4, ZNF599, FRMPD3, SPTLC3, CNBD2, PRKD2, PPP2R5A, ETV1, TRIM36, ACYP2, GPATCH2L,
CEP126, MRPL13, MORC4, STN1, DIRAS1, SEC22A, CMC4, TIMM9, RFXANK, SSUH2, PPP2R5C, RSL1D1, NPM1, PPP1R1C, BROX, NFKBIA, MYL12A, ACOT7, CACNA2D1, WDR37, HSPA13, CCNT1, MADD, TIMM13, SCHIP1,
CDCA7, EIF2S1, ZSWIM3, ZNF730, ALG14, MTSS2, NINJ1, PRUNE2, GPR137C
